# Fmrp Export N6-Methyladenosine-Containing Mrnas GSE133724 1

Organism: Homo sapiens
Source: Enrichr library RNAseq Automatic GEO Signatures Human
Set type: genes differentially expressed between conditions of a GEO RNA-seq study

Up-regulated or higher (250):
DSP, TMEM45A, PCDH9, HIPK2, TNPO1, ATP13A3, FLNB, SLF2, VPS13A, RAD54L2, GXYLT1, BPNT2, DSC2, GK5, HCFC1, SLITRK5, MDM2, ZFHX4, KNL1, MT-ND3, MT-ND2, ANKRD11, AFF4, SLC7A2, BPTF,
AFDN, CCNI, ROBO1, PLLP, CPD, KIAA1328, PHIP, FMR1, SLC38A1, AC010970.2, MDM4, FAT1, ETNK1, GOLGB1, DDX17, MTND4P12, MAP3K2, MTRNR2L12, MTND1P23, PANK3, MTRNR2L4, HEATR1, MTRNR2L1, SRCAP, BMS1P1,
TASOR2, VCAN, GJC1, PTBP3, PABPC1, IGF1R, MT-CO3, NFAT5, AP000769.1, ATP2A2, MBNL1, XRCC2, ZNF714, ZBTB44, MT-ND1, TGFBR1, TM9SF3, TMEM106B, SBNO1, LARP1, CDH2, SLC6A15, TMEM33, SLC5A3, PRRC2C,
SHPRH, IGF2BP1, LAMC1, BDP1, HSPA1B, KCTD12, ARID1A, POLR2A, COL2A1, NUFIP2, KMT2A, BRCA2, KMT2C, AHNAK, REV3L, ENAH, POM121C, RP11-206L10.2, CHML, MIB1, MKI67, MT-ATP6, MEGF8, PAG1, SPTBN1,
ONECUT2, DST, SMG1, ACVR2B, DCP2, EP400, NID1, UBN2, NOTCH2, XIAP, MTRNR2L11, BCOR, SMIM15, ASPM, MT-CYB, UBR4, MTRNR2L6, TAOK1, NEDD4, IRS4, RPAP2, SLIT2, ATP6V1A, MIPOL1, MYSM1,
TOP2B, AKAP9, PTAR1, DESI2, ATP6V0A2, PEAK1, MDN1, CDK6, INTU, AMOT, SLC12A2, RP6-24A23.6, MT-ND5, SLC35A3, SLC38A2, ANKRD36C, NUCKS1, BBX, AFF1, HUWE1, SLC7A1, KIF3A, SLC7A11, CERS6, TTC3,
ARHGAP5, BLOC1S6, BRWD1, RIF1, UBXN7, MIGA1, SMC1A, NKTR, ZBTB10, CENPF, YLPM1, CANX, INO80D, SRRM2, SOD2, MDC1, XRN1, MTX3, SLC39A10, ACTB, MT-ND4, SFT2D2, KMT2D, MED13, PGAP1,
MAN1A2, KRAS, BIRC6, SMC4, CBX5, PRTG, ZNF292, MIA3, TEX15, ASTN2, MT-ND6, XPO1, NAA50, MTRNR2L8, PRKAA2, PAWR, MACF1, MT-ND4L, CFAP54, REL, VPS13C, PBRM1, FBN2, ATRX, RANBP2,
DGKH, HOOK3, ATP6V0A1, FOXRED2, DYNC1H1, ZNF37BP, HYCC2, DCAF16, SFPQ, MYCBP2, CEP350, ZDHHC20, CDC42BPA, LRP6, MBTPS2, ZBTB37, PDZD8, MID1, LCOR, DDR2, FLVCR1, MAP1B, FAM241A, LRP2, CAMSAP2,
TEAD1, HECTD4, NPIPB3, LPGAT1, PRKDC, MTDH, AGO2, CYP51A1, SELENOI, SACS, SYNE2, TNRC6B, SPEN, MTR, ZNF678, QSER1, BRI3BP, TMTC3, HNRNPU, RBM33, RBM26, MARCHF6, SRRM1, GOLGA8A, SLC7A5

Down-regulated or lower (250):
ADSL, AHSA1, AKR1B1, ANXA5, AP2S1, ARPC3, ATF4, ATP5F1A, ATP5F1B, ATP5F1C, ATP5F1E, ATP5MC3, ATP5MG, ATP5PB, ATP5PD, ATP5PO, ATP6V1F, BEX3, BRIX1, BRK1, BTF3, C1QBP, CALM2, CALM3, CCNE1,
CCT2, CCT3, CCT7, CDK4, CFL1, CHCHD2, CKB, CNBP, COMMD6, COPZ1, COX4I1, COX5A, COX5B, COX6A1, COX7C, COX8A, DDX5, DNAJC8, DYNLL1, DYNLT1, EDF1, EEF1A1, EEF1B2, EEF1G, EIF3E,
EIF3K, EIF3L, EIF4A1, ENO1, FAU, FBL, FH, FKBP3, FKBP4, FTL, GAPDH, GLRX3, GPX1, H3-3A, HIGD1A, HINT1, HMGB2, HMGN2, HMGN3, HNRNPA1, HNRNPC, HSD17B10, HSP90AA1, HSP90AB1, HSPA8,
HSPD1, ILF2, IMPDH2, JPT1, KARS1, KPNA2, LDHA, LDHB, LSM4, MCM7, MDH1, MRPL11, MRPL15, MRPL20, MRPL24, MRPL51, MRPS33, MRPS34, MYL12B, MYL6, NACA, NDUFA12, NDUFA6, NDUFB3, NDUFB8,
NDUFS3, NDUFS5, NEDD8, NHP2, NME1, NME2, NME4, NOP56, NPM1, NRBP1, OAZ1, PA2G4, PARK7, PCNA, PFDN5, PGAM1, PHB1, PHB2, PHF5A, POLR2C, POMP, PPA1, PPIA, PRDX1, PRELID1,
PSMA2, PSMA4, PSMA5, PSMB4, PSMB7, PSMD4, PTMA, RACK1, RAN, RANBP1, RPL10, RPL10A, RPL11, RPL12, RPL13, RPL13A, RPL14, RPL15, RPL17, RPL18, RPL18A, RPL19, RPL21, RPL23, RPL23A,
RPL24, RPL26, RPL27, RPL27A, RPL29, RPL3, RPL30, RPL31, RPL32, RPL34, RPL35, RPL35A, RPL36, RPL36A, RPL37A, RPL39, RPL4, RPL41, RPL5, RPL6, RPL7, RPL7A, RPL8, RPL9, RPLP0,
RPLP1, RPLP2, RPS10, RPS11, RPS12, RPS13, RPS14, RPS15, RPS15A, RPS16, RPS17, RPS18, RPS19, RPS2, RPS20, RPS21, RPS23, RPS24, RPS26, RPS27, RPS27A, RPS28, RPS2P5, RPS3, RPS3A,
RPS4X, RPS5, RPS6, RPS7, RPS8, RPS9, RPSA, RUVBL1, SAE1, SDHB, SEC11A, SERF2, SKP1, SLC25A3, SLC25A5, SNRPB, SNRPC, SNRPD2, SOD1, SRP14, SSBP1, SSR4, STMN1, TIMM23, TIMM8B,
TMA7, TMEM106C, TMSB10, TOMM5, TOMM6, TPI1, TPT1, TRAP1, TRIR, TRMT112, TUBA1B, TUBA1C, TUBB, UBA52, UBB, UBC, UBL5, UCHL1, UQCRB, UQCRQ, VDAC1, VDAC2, VDAC3, XRCC6, YWHAE

Study: GSE133724
